valproic acid-629
Homo sapiens, Harmonizome dataset CMAP Signatures of Differentially Expressed Genes for Small Molecules

Set type: small molecule perturbation
Association: gene-small molecule associations by differential expression of gene following small molecule perturbation
Measurement: gene expression by microarray

Increased expression (100):
- MTSS1 (MTSS I-BAR domain containing 1)
- MT1H (metallothionein 1H)
- TNFRSF25 (TNF receptor superfamily member 25)
- SMARCC2 (SWI/SNF related BAF chromatin remodeling complex subunit C2)
- SOX15 (SRY-box transcription factor 15)
- FERMT2 (FERM domain containing kindlin 2)
- NECTIN2 (nectin cell adhesion molecule 2)
- CXCL8 (C-X-C motif chemokine ligand 8)
- GABARAPL1 (GABA type A receptor associated protein like 1)
- HNRNPUL2 (heterogeneous nuclear ribonucleoprotein U like 2)
- PCDH17 (protocadherin 17)
- IVD (isovaleryl-CoA dehydrogenase)
- NXN (nucleoredoxin)
- STX7 (syntaxin 7)
- NTS (neurotensin)
- TPPP (tubulin polymerization promoting protein)
- DGKA (diacylglycerol kinase alpha)
- PGF (placental growth factor)
- TNK2 (tyrosine kinase non receptor 2)
- CA12 (carbonic anhydrase 12)
- SCN10A (sodium voltage-gated channel alpha subunit 10)
- ZNHIT2 (zinc finger HIT-type containing 2)
- MGAT1 (alpha-1,3-mannosyl-glycoprotein 2-beta-N-acetylglucosaminyltransferase)
- PPP2R3A (protein phosphatase 2 regulatory subunit B''alpha)
- KCNS3 (potassium voltage-gated channel modifier subfamily S member 3)
- MT1G (metallothionein 1G)
- ARG2 (arginase 2)
- DCPH1 (damage control phosphatase 1)
- ADD2 (adducin 2)
- NEU3 (neuraminidase 3)
- TTLL3 (tubulin tyrosine ligase like 3)
- TBPL1 (TATA-box binding protein like 1)
- DENND2B (DENN domain containing 2B)
- PI4K2A (phosphatidylinositol 4-kinase type 2 alpha)
- MARK1 (microtubule affinity regulating kinase 1)
- ARHGAP44 (Rho GTPase activating protein 44)
- TMEM161A (transmembrane protein 161A)
- STX12 (syntaxin 12)
- INSIG2 (insulin induced gene 2)
- SPAG9 (sperm associated antigen 9)
- KDM4A (lysine demethylase 4A)
- PPP1R2 (protein phosphatase 1 regulatory inhibitor subunit 2)
- SCML2 (Scm polycomb group protein like 2)
- SREBF1 (sterol regulatory element binding transcription factor 1)
- FGFR1 (fibroblast growth factor receptor 1)
- DMTN (dematin actin binding protein)
- CASZ1 (castor zinc finger 1)
- SEC14L1 (SEC14 like lipid binding 1)
- TBX6 (T-box transcription factor 6)
- HIVEP3 (HIVEP zinc finger 3)
- LUZP1 (leucine zipper protein 1)
- RAB1A (RAB1A, member RAS oncogene family)
- AHCYL2 (adenosylhomocysteinase like 2)
- CDKN1C (cyclin dependent kinase inhibitor 1C)
- TBXA2R (thromboxane A2 receptor)
- CDK19 (cyclin dependent kinase 19)
- DCAF11 (DDB1 and CUL4 associated factor 11)
- RAMP1 (receptor activity modifying protein 1)
- VAMP4 (vesicle associated membrane protein 4)
- STC1 (stanniocalcin 1)
- SLC17A7 (solute carrier family 17 member 7)
- ARHGAP29 (Rho GTPase activating protein 29)
- SLC35D2 (solute carrier family 35 member D2)
- FYN (FYN proto-oncogene, Src family tyrosine kinase)
- EXTL3 (exostosin like glycosyltransferase 3)
- PPP3CA (protein phosphatase 3 catalytic subunit alpha)
- CTDSPL (CTD small phosphatase like)
- KLHL25 (kelch like family member 25)
- EDC3 (enhancer of mRNA decapping 3)
- RAB3IL1 (RAB3A interacting protein like 1)
- HIF1AN (hypoxia inducible factor 1 subunit alpha inhibitor)
- GRK3 (G protein-coupled receptor kinase 3)
- XDH (xanthine dehydrogenase)
- MARK4 (microtubule affinity regulating kinase 4)
- WHRN (whirlin)
- STK38L (serine/threonine kinase 38 like)
- RAB3A (RAB3A, member RAS oncogene family)
- DNAH3 (dynein axonemal heavy chain 3)
- FAM117A (family with sequence similarity 117 member A)
- EID1 (EP300 interacting inhibitor of differentiation 1)
- TRIM33 (tripartite motif containing 33)
- PAPPA2 (pappalysin 2)
- TNFRSF12A (TNF receptor superfamily member 12A)
- PELI1 (pellino E3 ubiquitin protein ligase 1)
- USP15 (ubiquitin specific peptidase 15)
- IGHM (immunoglobulin heavy constant mu)
- FEZ2 (fasciculation and elongation protein zeta 2)
- ATP1B1 (ATPase Na+/K+ transporting subunit beta 1)
- GPSM2 (G protein signaling modulator 2)
- N4BP1 (NEDD4 binding protein 1)
- SPX (spexin hormone)
- RAI14 (retinoic acid induced 14)
- CXCR4 (C-X-C motif chemokine receptor 4)
- CD22 (CD22 molecule)
- FUT2 (fucosyltransferase 2 (H blood group))
- DDAH2 (DDAH family member 2, ADMA-independent)
- LRRC42 (leucine rich repeat containing 42)
- CADM1 (cell adhesion molecule 1)
- RBBP6 (RB binding protein 6, ubiquitin ligase)
- GLRX (glutaredoxin)

Decreased expression (99):
ACTL6A ALPK1 ANKRD40 ASB9 B3GAT1 BCAR3 BEST1 BFAR BRIX1 CD2BP2 CHKB CLCN5 CLDN17 COMMD8 CSNK1D CZIB DBF4B DERL2 DNAJC7 DPP3 EBAG9 ERCC2 ERF ERI2 ESF1
ESRP1 GALNS GBE1 GNL2 GPATCH3 GPR143 HAS2 HDAC5 HMGB2 HNRNPH2 IRF9 KLHL21 LCP1 LHB LYPD1 MAGEA5P MAPK6 MARF1 MED17 MEPCE MGA MON1B MRM1 NACC2 NCAPH
NCSTN NDUFAF4 NEMF NFKBIA NIPSNAP2 NUDT1 OSGIN1 P2RX5 PFKFB3 PISD PLCD1 PLEKHM2 PMPCB PNRC2 POLE PPRC1 PRELID3B PRMT3 PSMC6 RNF144A RRN3 RRS1 S1PR4 SARS2 SEMA4C
SGK2 SHPK SLC5A4 SMPDL3A SMYD5 SSNA1 TAC3 TBCC THOC6 TINF2 TMEM268 TNS3 TRAPPC12 TRPC4AP UEVLD UNC50 UNG WDR46 YJU2 YTHDF2 ZCCHC8 ZNF143 ZNF146 ZZZ3
